Gene list: LJP006 MCF10A 24H-selumetinib-10
Species: Homo sapiens
Database: Enrichr library LINCS L1000 Chem Pert
Set type: genes differentially expressed after treatment with a drug or compound
Resource: https://clue.io/

Up-regulated or higher (181):
KRT19, CFD, TNFAIP2, ANXA4, IGBP1, CAPN1, SCPEP1, CD24, F13A1, EPHX1, RASSF2, FHL1, FADS3, CLU, PDGFD, PPL, SCNN1A, TRIM22, C3, SOX4, TM7SF2, EFEMP1, IGFBP3, SYBU, SCGB1A1,
PAM, FBLN1, TPM1, DSP, CSTA, ACKR3, FOSL2, SOD2, PIK3C2B, KRT6A, GPNMB, RFX5, CD47, CITED2, TPM2, SLC1A1, BCL6, TP53I3, NEBL, RGS2, CRIP1, JUP, PAK6, AKR1C2, TUBA1A,
PTGS1, CCNG2, FAM117A, HLA-E, PNRC1, ADCY9, CYB5R1, IFITM2, TCEAL4, SULF1, AKR1C1, HMGN3, TMT1A, SERPINF1, SPATA20, GLUL, IFI27, OSR2, MVP, CDKN1C, SELENBP1, RAB5B, RETREG1, PYCARD, LIMCH1,
VAV3, SLPI, CYB5A, MFAP5, KLF4, TENT5A, PDLIM1, CTSD, SEL1L3, C1R, MUC1, GAS1, HCAR3, PIK3R3, LDOC1, ELF3, NUPR1, ORAI3, KIF2C, GSTM3, SLC46A3, IL1B, SPINT1, CARMIL1, MYL9,
PTGES, HBB, NR3C1, CBLB, OSMR, ADIRF, EFNA1, RARRES2, PIK3R1, LMBRD1, ABHD4, SERPINA3, KRT4, DRAM1, IFITM1, DEFB1, CRYAB, H2AC6, PDCD4, SH3BGRL, TRPS1, ATP2B4, C1S, AOPEP, S100A4,
PPM1H, STC2, AHNAK2, TNS3, GSN, RPL31, MEIS1, KLHL24, MME, WFDC2, PSG5, H2BC5, TFRC, DCN, ID1, TPD52L1, HSPB8, KRT13, SYNE2, ISG15, MXRA5, ARL6IP5, FAM13A, OPTN, BLVRB,
PBXIP1, YPEL5, RARRES1, ASS1, ALDH1A1, DDR1, GM2A, RABGAP1L, GPM6B, MAF, BTG1, SULT1A1, SAT1, SSBP2, STK26, P4HTM, LEPR, COL1A1, CDR2L, S100A8, DNAJB2, COL3A1, C1RL, CFB, AHNAK,
CYP4B1, NDRG1, COL4A5, TRIM29, TGFBR3, TSC22D3

Down-regulated or lower (196):
MMP9, H2AZ1, SLC20A1, PHGDH, SCGB1D2, KIF4A, DLGAP5, PARP2, DUSP6, MCM4, IGF2BP3, LAMP5, SPAG5, AURKA, BRCA1, DUSP4, LIG1, CCNB1, SCGB2A2, ITGB5, TMEM97, NEMP1, NCAPG, MYBPC1, PRIM1,
SPP1, EGR2, ASPM, PTTG1, FANCI, HELLS, EGR3, UBE2S, RANBP1, MCM10, CEP55, YKT6, HMGA2, RAC2, TACC3, USP1, STX1A, NETO2, NPY, LBR, DUSP5, ANP32E, CCN1, ZWILCH, KIF14,
MSH6, CENPU, CCNF, RRM1, RFC5, NEIL3, PRKD3, PHLDA2, SPRY2, STMN1, CDKN3, KIF20A, CDC45, CEACAM1, RRM2, FOXM1, ILF2, TFF3, KIF23, CDC20, NUSAP1, PBK, DNAJC9, ZWINT, EZH2,
BUB1, IER2, CCND1, LMNB1, ATAD2, CCNB2, RAD51AP1, RFC2, DTL, CKS2, EXOSC9, KIF11, CKS1B, ESPL1, TSPAN5, MCM5, ANO1, APOBEC3B, NRGN, RFWD3, SPDL1, NSD2, ENPP1, HMGA1, ETV1,
DLK1, RFC3, EXO1, CCNA2, MCM7, MKI67, DHFR, ETV5, UPP1, SPC25, H4C3, CD44, TNC, KIF18B, CDK1, PSAT1, BCHE, PCLAF, VRK1, PRC1, MCM2, SHCBP1, NT5E, ASF1B, CENPN,
MCM3, CENPF, TTK, DONSON, NDC80, CDC25A, EXOSC8, AZGP1, HMGB2, TYMS, GABBR2, FANCG, SDF2L1, CDCA3, PHLDA1, MCM6, GTSE1, GINS2, CENPA, NCAPG2, MALL, BIRC5, AURKB, FOSL1, MAD2L1,
UAP1, EREG, TOP2A, RFC4, SERPINE2, PCNA, TPX2, KIF15, POLE2, TMPO, MYBL2, MELK, PLK1, NEK2, NAV3, DBF4, SH2B3, CDC6, CDT1, DEPDC1, GAL, CSE1L, SMC1A, SRM, TIPIN,
LMNB2, SOX9, RACGAP1, SYNJ2, HMMR, NCAPH, IER3, PIMREG, CENPE, EGR1, FEN1, EIF4EBP1, FOS, GINS1, HJURP, SMC4, TMEM158, UBE2C, TRIP13, CDCA8, STEAP1
